NEK11
Homo sapiens, Harmonizome dataset LINCS L1000 CMAP CRISPR Knockout Consensus Signatures

NIMA-related kinase 11. This gene encodes a member of the never in mitosis gene A family of kinases. The encoded protein localizes to the nucleoli, and may function with NEK2A in the S-phase checkpoint. The encoded protein appears to play roles in DNA replication and response to genotoxic stress. Alternatively spliced transcript variants have been described.[provided by RefSeq, Mar 2009] (NCBI Entrez Gene Database, 79858)

Link: https://ncbi.nlm.nih.gov/gene/79858
Set type: gene perturbation
Association: gene-gene associations by differential expression of gene A following perturbation of gene B
Measurement: gene expression by L1000 assay

Increased expression (249):
SERPINA1, MMP1, NPEPL1, COL1A2, IPO13, USP7, TFPI2, KRT17, COL6A3, AEBP1, TPSAB1, GJA1, LRRC15, VEGFA, JAG1, CFB, NVL, PTGS2, IL7R, PMEL, EMP2, HTRA1, STEAP1, CYTH1, CLEC2B,
CLTB, LCN2, CXCL9, SDC1, LYPD1, P3H2, PNN, MICAL2, DEGS1, RRAGA, CSTA, ODC1, MET, BTG3, PLAT, WT1, NDRG1, ADCY1, ABCC1, CELSR2, ISYNA1, C4BPA, SLPI, PTK2B, TRIB2,
MOK, CP, SERPINB2, MUC16, STC1, UCHL1, FBXW12, S100A9, KANK1, TUBB6, COG7, PLAAT4, ITPR3, BGN, FN1, AKR1B1, PLA1A, COL16A1, EYA2, COL1A1, PRP4K, NPY1R, MAST4, CITED2, KLK7,
KLK3, CCL20, MMP9, NPY, BCAT2, CTSD, CXCL11, TARDBP, CCNA1, FAM171A1, SKIC2, TGFB1, SNAI2, CST6, HNRNPH3, RIPK4, SMC1A, LGR4, PSCA, SLC20A1, SEMA3C, REC8, SMS, HNRNPM, COL9A2,
FXYD2, CACNA2D2, ENTPD6, TM4SF1, NPIPA1, LAMB3, PLXNA1, COXFA4L2, GAS6, FBLN1, AKR1C1, FGG, ESRP2, HERPUD1, COL6A2, ACP3, SYPL1, PKD1P1, KRT5, BHMT, CD320, PRTN3, S100A2, IDO1, CPNE7,
DAPK1, HLA-DQB2, UPK1B, PIEZO1, KLK11, S100A8, BMI1, HMGA1, GRP, AKAP9, RANBP2, SPTBN2, EIF6, MMP7, DNAJA1, NCKAP1, MMP13, MRPL23, GBP1, HNRNPH1, PDZK1IP1, IGFBP1, KLK2, HSPH1, LSM5,
HOXD1, ARHGEF18, NSG1, LRRC17, CDH1, RIN1, TNFRSF25, SAFB, ST6GAL1, WNT5B, PSMF1, RPL10, PRRX2, TATDN2, COL7A1, GAPDH, AUP1, RRP12, TCIRG1, PLXNB2, PI3, MMP11, TMEM164, GREM1, PKP1,
FSTL1, ZGPAT, ALB, DDRGK1, PAN2, LGALS2, XIC, CXCL10, FUS, ARHGEF2, DNAJC2, NPTX1, ITGA5, NCF1C, NOP56, HNRNPA3, C3, JAG2, PTK2, GARS1, DCT, ECM1, WARS1, CNIH4, PMEPA1,
LRFN4, PGGHG, AOPEP, HPN, MPRIP, IER5, ABHD6, PXN, GJB1, STC2, CARS2, CCNL2, MAD1L1, DNASE1L2, MSMB, EMP3, EML3, RNF167, PYCARD, TGFA, MYH11, PHLDB1, ADGRF5, CD40, KRT16,
PPP1R3C, ATP8B1, KRT6B, HRAS, CHAC1, ACAN, CTBP2, PILRB, TRPV2, AZU1, TSPYL5, SEMA3F, FAM193B, RGS20, SLC22A1, CAPN15, PRRC2A, MBD3, GSDME, DUS1L, INHBA, UNC5B, AKR1C2, CUTA

Decreased expression (250):
SSBP2 MAP7 SELENOP ATP6V1D PROM1 DLK1 MYBPC1 RTN2 DIO2 PLA2G2A FABP4 BMP4 PEG3 CSRP3 CD36 HCRT ALDH1A1 CD163 CRYAB CLU FAR2 SLC12A2 WIF1 ZNF652 CD59
CADM1 MEOX2 ACTB ENPP2 LCP1 WASHC4 PHYH DLST CD14 SLC26A3 EEF1A2 SCRG1 CARMIL1 PLP1 RAB11FIP1 BBOF1 SLN EDN3 PDHX MB NES PIP5K1B DIXDC1 FABP7 LEPR
NEBL EFHD1 ADGRE1 DNAJC6 DEPTOR KRT20 TAGLN2 FHL1 COL9A3 PPARG ABCG2 KRT19 HOPX GDE1 ATP8B4 PTBP3 S100P LITAF CD164 SPRED2 FUCA1 PLTP F13A1 BSG ABLIM1
RELB MYOT RBM3 CHGB SCAMP1 MGAT4A ADPRM TSPAN5 CHRDL1 SLC27A2 SPTBN1 SIAH2 COG5 CRK PIP RMND1 PMP2 HACD3 GPR37 VWA8 CNR1 MARCHF3 SYNGR3 MED6 ETNK1
RBBP4 DNM3 PDE8B ZNF226 ANXA3 APOD DMAC2L MGLL LRRN3 CTSZ AKAP8 NRCAM B3GNT2 STATH EIF2S3 SERPINI1 TNNC1 TANK FBN1 SELENOT TAF9B HNMT GAP43 RAD23B GALNT7
TNNT1 PBXIP1 ARL6IP5 CTTN KLHL41 MLF1 SKIC8 CNOT4 QKI ACTA1 TIMP4 TACC1 ERH NTRK2 ZMAT3 UQCRC2 MRPL42 DENND4A IQGAP2 AQP1 RBPMS ZNF165 REEP1 SOSTDC1 HILPDA
PCSK1 PCSK5 TPK1 EXOC5 CXCL13 C1RL TCAF1 NPR3 DNAJB6 ADAMTS5 MDH1 NPL CSF2RB IGF2BP3 ETS1 KCNJ2 CHI3L2 SSR3 HACD1 BMP7 SYNM NFASC NOVA1 MGST3 ETFA
ABCB1 ATXN1 RHOB TSPAN13 SDC2 NAP1L2 TRIM58 VAMP8 MEX3D ITGA6 CLCA1 NAALAD2 RETSAT BAALC CHEK2 PDE3B CTNNA2 TPD52L1 TXNIP YIPF5 MAN1A1 ALAD PBX1 CPQ COMMD10
IDS ODAM GFAP SERF2 ANGPT1 COPA MCTP1 ABHD17B CFH COL15A1 HIPK3 MED21 ACKR1 SLC2A10 OSBPL1A ZHX2 PTGER4 APOBEC3B TSPAN6 FABP5 P2RY14 PDP1 HHEX MYL2 TMEM135
BAG2 MYL1 SLC22A4 CACNB2 F3 S100B PDZD2 RCBTB1 HMBOX1 DSC2 ITPR1 SLC17A5 NAT1 SLC16A1 GSTM3 CLCA4 CHMP2B FGF13 ZKSCAN1 ATRX TRAM1 LAT2 TTN GASK1B RASSF2
